Pravastatin (sodium)_SHP-77
Homo sapiens, Harmonizome dataset Tahoe Therapeutics Tahoe 100M Perturbation Atlas

Pravastatin (sodium) perturbation in SHP-77 cell line (Tahoe Therapeutics)

Set type: drug perturbation
Association: gene-drug perturbation associations by differential expression of gene following drug perturbation
Measurement: gene expression by RNA-seq

Increased expression (100):
- PLOD2 (procollagen-lysine,2-oxoglutarate 5-dioxygenase 2)
- NDRG1 (N-myc downstream regulated 1)
- TOP2A (DNA topoisomerase II alpha)
- ZNF292 (zinc finger protein 292)
- HSP90AB1 (heat shock protein 90 alpha family class B member 1)
- GBE1 (1,4-alpha-glucan branching enzyme 1)
- GRB10 (growth factor receptor bound protein 10)
- HNRNPA2B1 (heterogeneous nuclear ribonucleoprotein A2/B1)
- CENPF (centromere protein F)
- FAM13A (family with sequence similarity 13 member A)
- CTNNA1 (catenin alpha 1)
- HMGB3 (high mobility group box 3)
- CHD7 (chromodomain helicase DNA binding protein 7)
- NUP58 (nucleoporin 58)
- DTNA (dystrobrevin alpha)
- REV3L (REV3 like, DNA directed polymerase zeta catalytic subunit)
- CA8 (carbonic anhydrase 8 (inactive))
- CAMK1D (calcium/calmodulin dependent protein kinase ID)
- KTN1 (kinectin 1)
- PDIA6 (protein disulfide isomerase family A member 6)
- PGK1 (phosphoglycerate kinase 1)
- SET (SET nuclear proto-oncogene)
- MYH9 (myosin heavy chain 9)
- PIAS2 (protein inhibitor of activated STAT 2)
- SMC1A (structural maintenance of chromosomes 1A)
- HNRNPU (heterogeneous nuclear ribonucleoprotein U)
- PEG10 (paternally expressed 10)
- ECT2 (epithelial cell transforming 2)
- WDR45B (WD repeat domain 45B)
- BNIP3L (BCL2 interacting protein 3 like)
- TPD52 (tumor protein D52)
- CKAP5 (cytoskeleton associated protein 5)
- PPME1 (protein phosphatase methylesterase 1)
- IGFBP5 (insulin like growth factor binding protein 5)
- ERRFI1 (ERBB receptor feedback inhibitor 1)
- UBR5 (ubiquitin protein ligase E3 component n-recognin 5)
- SFPQ (splicing factor proline and glutamine rich)
- TPM3 (tropomyosin 3)
- TPX2 (TPX2 microtubule nucleation factor)
- VEGFA (vascular endothelial growth factor A)
- XPO1 (exportin 1)
- ZNF395 (zinc finger protein 395)
- KMT2E (lysine methyltransferase 2E (inactive))
- UBA6 (ubiquitin like modifier activating enzyme 6)
- CADM1 (cell adhesion molecule 1)
- NEDD4L (NEDD4 like E3 ubiquitin protein ligase)
- MXI1 (MAX interactor 1, dimerization protein)
- CCNY (cyclin Y)
- AFF1 (ALF transcription elongation factor 1)
- DNAJC5 (DnaJ heat shock protein family (Hsp40) member C5)
- HNRNPR (heterogeneous nuclear ribonucleoprotein R)
- CDK5RAP2 (CDK5 regulatory subunit associated protein 2)
- DLGAP5 (DLG associated protein 5)
- P4HA1 (prolyl 4-hydroxylase subunit alpha 1)
- LMNB1 (lamin B1)
- APLP2 (amyloid beta precursor like protein 2)
- PPP2R2A (protein phosphatase 2 regulatory subunit Balpha)
- HDGF (heparin binding growth factor)
- DYRK1A (dual specificity tyrosine phosphorylation regulated kinase 1A)
- POLR2B (RNA polymerase II subunit B)
- MSI2 (musashi RNA binding protein 2)
- HSP90B1 (heat shock protein 90 beta family member 1)
- NCKAP1 (NCK associated protein 1)
- PPP6R3 (protein phosphatase 6 regulatory subunit 3)
- YY1AP1 (YY1 associated protein 1)
- NBAS (NBAS subunit of NRZ tethering complex)
- PFKFB4 (6-phosphofructo-2-kinase/fructose-2,6-biphosphatase 4)
- HNRNPDL (heterogeneous nuclear ribonucleoprotein D like)
- DENND1A (DENN domain containing 1A)
- TRIO (trio Rho guanine nucleotide exchange factor)
- SERBP1 (SERPINE1 mRNA binding protein 1)
- PCBP2 (poly(rC) binding protein 2)
- ANP32E (acidic nuclear phosphoprotein 32 family member E)
- EGLN1 (egl-9 family hypoxia inducible factor 1)
- LCORL (ligand dependent nuclear receptor corepressor like)
- ASCL1 (achaete-scute family bHLH transcription factor 1)
- MAP4K5 (mitogen-activated protein kinase kinase kinase kinase 5)
- PDS5B (PDS5 cohesin associated factor B)
- DGKD (diacylglycerol kinase delta)
- SPAG5 (sperm associated antigen 5)
- PSME4 (proteasome activator subunit 4)
- LUC7L3 (LUC7 like 3 pre-mRNA splicing factor)
- RNF145 (ring finger protein 145)
- SREK1 (splicing regulatory glutamic acid and lysine rich protein 1)
- EYA2 (EYA transcriptional coactivator and phosphatase 2)
- LIFR (LIF receptor subunit alpha)
- RPS12 (ribosomal protein S12)
- SPTBN1 (spectrin beta, non-erythrocytic 1)
- JAM3 (junctional adhesion molecule 3)
- PGAP1 (post-GPI attachment to proteins inositol deacylase 1)
- NAP1L1 (nucleosome assembly protein 1 like 1)
- G2E3 (G2/M-phase specific E3 ubiquitin protein ligase)
- PLEKHA1 (pleckstrin homology domain containing A1)
- AURKA (aurora kinase A)
- MBNL2 (muscleblind like splicing regulator 2)
- ERO1A (endoplasmic reticulum oxidoreductase 1 alpha)
- HSPD1 (heat shock protein family D (Hsp60) member 1)
- MSN (moesin)
- YTHDC1 (YTH N6-methyladenosine RNA binding protein C1)
- ELAVL2 (ELAV like RNA binding protein 2)

Decreased expression (100):
- PDE10A (phosphodiesterase 10A)
- GAPDH (glyceraldehyde-3-phosphate dehydrogenase)
- RIMS2 (regulating synaptic membrane exocytosis 2)
- GRIK1 (glutamate ionotropic receptor kainate type subunit 1)
- FTL (ferritin light chain)
- NALF1 (NALCN channel auxiliary factor 1)
- SNTG1 (syntrophin gamma 1)
- MT2A (metallothionein 2A)
- SLC7A2 (solute carrier family 7 member 2)
- ACTG1 (actin gamma 1)
- SYT1 (synaptotagmin 1)
- STXBP5 (syntaxin binding protein 5)
- MYCBP2 (MYC binding protein 2)
- LOC112694756 (uncharaterized LOC112694756)
- FGF14 (fibroblast growth factor 14)
- PLCB1 (phospholipase C beta 1)
- CALCA (calcitonin related polypeptide alpha)
- EGR1 (early growth response 1)
- GPC5 (glypican 5)
- PTCHD4 (patched domain containing 4)
- MDGA2 (MAM domain containing glycosylphosphatidylinositol anchor 2)
- NBEA (neurobeachin)
- NRG1 (neuregulin 1)
- RPS21 (ribosomal protein S21)
- NKAIN2 (sodium/potassium transporting ATPase interacting 2)
- RPL8 (ribosomal protein L8)
- UBB (ubiquitin B)
- RIT2 (Ras like without CAAX 2)
- TOX (thymocyte selection associated high mobility group box)
- PEX5L (peroxisomal biogenesis factor 5 like)
- RPL38 (ribosomal protein L38)
- EIF4A1 (eukaryotic translation initiation factor 4A1)
- EIF2AK2 (eukaryotic translation initiation factor 2 alpha kinase 2)
- PTMA (prothymosin alpha)
- RPS16 (ribosomal protein S16)
- PDE4D (phosphodiesterase 4D)
- IFI6 (interferon alpha inducible protein 6)
- WWOX (WW domain containing oxidoreductase)
- ZNF804A (zinc finger protein 804A)
- ARB2A (ARB2 cotranscriptional regulator A)
- ADGRL2 (adhesion G protein-coupled receptor L2)
- TXNRD1 (thioredoxin reductase 1)
- SIK2 (salt inducible kinase 2)
- FUS (FUS DNA/RNA binding protein)
- NOVA1 (NOVA alternative splicing regulator 1)
- SMYD3 (SET and MYND domain containing 3)
- RPLP1 (ribosomal protein lateral stalk subunit P1)
- ISG15 (ISG15 ubiquitin like modifier)
- H1-0 (H1.0 linker histone)
- SNAP25 (synaptosome associated protein 25)
- TMSB10 (thymosin beta 10)
- RNF213 (ring finger protein 213)
- STAT1 (signal transducer and activator of transcription 1)
- HMGB1 (high mobility group box 1)
- VGF (VGF nerve growth factor inducible)
- HSPA5 (heat shock protein family A (Hsp70) member 5)
- KCNB2 (potassium voltage-gated channel subfamily B member 2)
- RPL11 (ribosomal protein L11)
- TPT1 (tumor protein, translationally-controlled 1)
- RPL35 (ribosomal protein L35)
- KCND2 (potassium voltage-gated channel subfamily D member 2)
- PCSK1 (proprotein convertase subtilisin/kexin type 1)
- NCKAP5 (NCK associated protein 5)
- RABGAP1L (RAB GTPase activating protein 1 like)
- RALYL (RALY RNA binding protein like)
- PHF14 (PHD finger protein 14)
- FAAH2 (fatty acid amide hydrolase 2)
- RPL32 (ribosomal protein L32)
- RPL12 (ribosomal protein L12)
- TUBB (tubulin beta class I)
- SCFD2 (sec1 family domain containing 2)
- CHCHD2 (coiled-coil-helix-coiled-coil-helix domain containing 2)
- S100A9 (S100 calcium binding protein A9)
- ZBTB20 (zinc finger and BTB domain containing 20)
- RPS23 (ribosomal protein S23)
- TUBB4B (tubulin beta 4B class IVb)
- KIAA0825 (KIAA0825)
- DOCK5 (dedicator of cytokinesis 5)
- STXBP5L (syntaxin binding protein 5L)
- RPS5 (ribosomal protein S5)
- KCTD8 (potassium channel tetramerization domain containing 8)
- CNTNAP2 (contactin associated protein 2)
- TSHZ2 (teashirt zinc finger homeobox 2)
- FBXL17 (F-box and leucine rich repeat protein 17)
- EXOC4 (exocyst complex component 4)
- SASH1 (SAM and SH3 domain containing 1)
- GPC6 (glypican 6)
- ATP5F1E (ATP synthase F1 subunit epsilon)
- RPL34 (ribosomal protein L34)
- RPL23 (ribosomal protein L23)
- CDH12 (cadherin 12)
- POU6F2 (POU class 6 homeobox 2)
- RPLP0 (ribosomal protein lateral stalk subunit P0)
- CNTNAP5 (contactin associated protein family member 5)
- PARP14 (poly(ADP-ribose) polymerase family member 14)
- CNKSR3 (CNKSR family member 3)
- RPL35A (ribosomal protein L35a)
- PPIB (peptidylprolyl isomerase B)
- DOK6 (docking protein 6)
- PCDH9 (protocadherin 9)
